Organism: Homo sapiens
Source: Enrichr library Disease Perturbations from GEO
Set type: genes differentially expressed in disease samples or models against controls
Resource: http://www.ncbi.nlm.nih.gov/geo/

Up-regulated or higher (281):
AARS1 ACY1 ADGRG1 AFG3L2 AGR2 AKR1A1 AKR1C1 AKR1C3 ALDH3A1 ALDH3A2 ALG8 AP1B1 AP3D1 APOE ARF1 ATP1B1 ATP5ME ATP6V0B ATP6V0E2 ATP9A ATXN2L AZGP1 BCAP31 BECN1 BOLA2
C1D C4A C4BPA CA12 CANX CBX3 CCL18 CCL20 CCT2 CCT3 CCT5 CD151 CD24 CD46 CDC25B CDH1 CDH17 CEACAM1 CEACAM5 CEACAM6 CEBPA CENPA CHD4 CKB CLCN7
CLDN3 CLDN4 CLN3 CLUH CNPY2 COL16A1 COX4I1 COX5B COX6C COX7A2L COX7C COX8A CPE CSTB CTNNB1 CTSA CTTN CYCS CYP2B6 DAP DDC DDR1 DEK DKC1 DSP
DUSP4 EFNA1 EI24 EIF3B EIF3CL EIF6 ELOB ELOC ENC1 ENO1 ENTPD6 EPCAM EPHX1 FABP1 FAT1 FKBP2 FKBP4 FUCA1 GAK GDF15 GFRA3 GGCT GGTLC1 GPAA1 GPX2
GUSB H2AC18 H2AZ2 H2BC12 H2BC14 HAX1 HDGF HEBP2 HINT1 HIP1R HLA-G HLA-J HMGA1 HMGB2 HMGCS2 HMGN1 HNRNPA2B1 HPN HSP90AA1 HSPD1 HSPE1 HYOU1 IER3 IFITM3 IGFBP2
IGHG4 IGHM IGHV4-31 IMPDH1 IMPDH2 IRF6 ITPR3 JTB KARS1 KDELR2 KRT18 KRT19 KRT8 LAD1 LAGE3 LAPTM4B LCN2 LDHB LGALS3 LGALS4 LLGL2 LOC100130308 LOC100133665 LOC100133842 LSM2
LYPLA2 MAEA MAGEA2B MALL MAPRE3 MAZ MDK MGRN1 MIF-AS1 MT1G MTHFD2 MVP NARS1 NCSTN NDRG1 NDUFA1 NDUFAB1 NDUFB1 NEUROD1 NIPSNAP1 NKX2-1 NME3 NONO NQO1 NRDC
NSUN5P2 NUPR1 OAT OLFM4 OTUB1 PCBP2 PCK1 PCLAF PDCD6 PGD PHLDA2 PI4KAP2 PITPNM1 PLA2G1B PLPP2 PLXNB2 POLR2F PPARD PRDX1 PRDX4 PRR5-ARHGAP8 PSMB2 PSMB4 PTBP1 PTPRF
PTPRK PTTG1 PTTG1IP PYGB RAD21 RALBP1 RAP1GAP RBCK1 RNF44 RNPS1 RPL36A RPN2 RPS7 S100P SART3 SCNN1A SDC1 SDC4 SEC61G SEPTIN9 SFN SFTPC SLC11A2 SLC25A5 SLC25A6
SLC30A1 SLC35A3 SLC67A1 SLC75A1 SMARCA4 SNRNP200 SNRNP70 SNRPB SNRPG SOD1 SORL1 SPINK1 SPINT2 SPP1 SPTLC1 SQSTM1 SRRM2 SSR4 STK24 SUB1 SUGP2 SULT1A4 SYPL1 TAX1BP3 TDP2
TFF3 TMED10 TMED3 TMEM106C TMEM123 TMEM147 TMEM59 TPI1 TRAP1 TSC2 TSPAN8 TUBG1 TUFM TXN UBE2C UGDH UPF3A UQCRH USP22 USP7 VEGFA VPS72 WDR18 WFDC2 XBP1
XPO6 YIF1A ZNF146 ZNF384 ZNF451 ZWINT

Down-regulated or lower (319):
ACKR1, ACP5, ACTA1, ADGRE5, ADGRF5, ADH1A, ADH1B, ADIRF, AGER, AHNAK, AKR1B1, ALDH1A1, ALOX5AP, ANGPTL2, ANXA1, APOC1, APOD, AQP1, ARHGDIA, ARPC2, ATP1B3, ATP2A1, ATP5F1A, BHLHE40, BTG2,
C1QB, C1R, C1S, C7, CA3, CAPNS1, CAV1, CAVIN1, CBX7, CCDC69, CCL14, CCL2, CCL21, CCN1, CCN2, CCN5, CCNI, CD14, CD34, CD52, CD63, CD74, CD83, CD99, CEBPB,
CEBPD, CFD, CHST1, CKMT2, CLDN18, CLDN5, CLEC3B, CLIC4, CLU, COL4A1, COL4A2, COL6A2, COX6A2, COX7A1, CRAT, CRIM1, CRIP2, CRYAB, CSRP1, CTSC, CTSL, CXCL2, CYB5A, CYBA, DDX5,
DEFA3, DEPP1, DES, DLC1, DMBT1, DPYSL2, DUSP1, DUSP6, EEF1A2, EIF1, EIF4A1, EMP2, EMP3, ENG, ENO3, ENPP2, EPB41L3, F13A1, FABP4, FAM107A, FBLN1, FCER1G, FCGR3A, FCGRT, FCN3,
FERMT2, FHL1, FLNA, FLNC, FN1, FOSB, FSCN1, FSTL3, FXYD1, G0S2, GABARAP, GAMT, GAS1, GNAI2, GPC3, GPNMB, GPRC5A, GPX3, GRN, GSN, GSTO1, GSTP1, GYPC, HADHA, HBA1,
HBB, HBEGF, HCK, HEG1, HLA-B, HLA-DPA1, HLA-DPB1, HLA-DQA1, HLA-DRB3, HLA-DRB4, HLA-E, HSPB1, HYAL2, ICAM1, ICAM2, ID2B, ID3, IDI1, IFITM2, IGFBP4, IL1R1, IL6, INHBB, IQGAP1, ITGA7,
JUNB, KLF6, KLF9, LAMB2, LAMC1, LAMP3, LAPTM5, LCP1, LDLR, LEPROT, LGALS1, LIPA, LITAF, LMNA, LOC100127933, LOC100133484, LOC100133583, LOC643634, LPL, LRRC32, LST1, LTA4H, LTBP2, LTBP4, LUM,
LYZ, MACF1, MAFF, MARCO, MB, MCL1, MFAP4, MFGE8, MGST3, MPRIP, MRC1, MRC2, MSN, MT1X, MT2A, MYBPC2, MYH11, MYH2, MYH7, MYL11, MYL12A, MYL2, MYL3, MYL9, MYOM1,
NCOA4, NEB, NFE2L1, NFIL3, NFKBIA, NOTCH3, NPC2, NR4A1, NR4A2, PALLD, PCBP1, PCOLCE, PDGFRB, PDLIM1, PDLIM3, PEA15, PECAM1, PER1, PFDN5, PGAM2, PHB2, PLPP3, PLXND1, PMP22, PPIB,
PPP1R15A, PRCP, PRKAR1A, PTGDS, PYGM, RAMP2, RAMP3, RARRES2, RBMS1, RGS2, RPL10A, RPL29P11, RPS11, RPS13, RPS5, RRAGA, RTL8C, RTN4, RYR1, S100A4, S100A8, S100A9, SASH1, SCGB1A1, SDCBP,
SELENOP, SELENOW, SEPTIN2, SERPINB6, SERPINF1, SERPING1, SFTPD, SGCE, SH3BGRL, SH3BP5, SIK1, SLC2A3, SLIT2, SLN, SNX3, SORBS3, SPARC, SPARCL1, SPOCK2, SRGN, SRPX, STAB1, STOM, SVEP1, SVIL,
SYNPO, TACC1, TAGLN, TAGLN2, TCAP, TGFBR2, TGM2, THBD, TLE5, TLN1, TM4SF1, TMT1A, TNFAIP3, TNFSF10, TNNC1, TNNI1, TNNI2, TNNT1, TNNT3, TNXB, TPM2, TPM3, TPSAB1, TPSB2, TTN,
TUBA1A, TUBB, TXNIP, TYROBP, UBC, UCP2, VSIG4, VWF, WARS1, WIF1, WWTR1, YBX1, YBX3, YWHAB, YWHAH, ZCCHC24, ZFP36, ZFP36L2, ZYX

Gene list: Adenocarcinoma of lung C0152013 human GSE1987 sample 431
Study: GSE1987
